Set: BRD-K12184916_NVP-BEZ235_MCF7_24_h_0.04_um
Species: Homo sapiens
Database: Harmonizome dataset LINCS L1000 CMAP Signatures of Differentially Expressed Genes for Small Molecules
Set type: small molecule perturbation
Association: gene-small molecule associations by differential expression of gene following small molecule perturbation
Measurement: gene expression by L1000 assay

Increased expression (123):
1060P11.3 AGR2 ALCAM AMIGO2 AREG ARHGAP32 BIK BNIP3L BTG1 CAMK2N1 CCNB1IP1 CCNG1 CCNG2 CD55 CDK19 COLEC12 CRISP3 CTDSP2 DIAPH2 EAPP EIF1B EIF2D EIF2S3 EIF3F EIF3L
EIF4B ERBB3 ERBB4 FNBP1 FOXN3 FOXO4 FTH1 FXR1 FXYD3 FYN GADD45B GALC GAS6 GATAD1 GPR137B GRN GSN GSTZ1 H2AC25 H2AC6 HBP1 HMOX1 HOOK2 HSD17B11 IGBP1
INPP4B IRS2 KCTD12 KDM3A KDM5B KLHL24 LETMD1 LTA4H LXN MAFB MAP2K5 MARCKS MARCKSL1 MARF1 MINDY1 MTMR11 MVP MXI1 MYC MYLIP NBR1 NEK9 NOP53 NPDC1 NR1D2
NSA2 NUPR1 PDCD4 PDGFD PDK4 PDLIM5 PEG10 PIK3IP1 PLK2 PNMA8A PNRC1 POLD4 POLR1D RALGDS RIOK3 RPL15 RPL31 RPL36 SAT1 SCARB2 SELENOP SERINC1 SGCE SMAD3 SNHG32
SOCS2 SORL1 SPATA20 SST ST6GALNAC2 STAT5B STX16 TFF3 TGIF1 TOMM20 TPP1 TSC22D3 TSPAN31 TXNIP UBXN1 WASL WDR45 YPEL5 ZBTB38 ZKSCAN1 ZNF217 ZNF277 ZNF91

Decreased expression (84):
S100A9, MCM5, ENO1, ICMT, MYBL2, PGC, SDF2L1, RPA3, TFDP1, RBP4, SRM, FEN1, RANBP1, CTPS1, SNRNP25, DNAJA3, P4HB, SFN, SPP1, MCM4, ACSL1, PSMC3, CA2, MCM2, ACAT2,
NQO1, TUBG1, FAH, CCNE2, RAB5IF, IGKC, NME1, TYMS, CDC6, GINS1, GJA1, DTL, ISG15, POLE2, CDC42, RAD54B, RRM2, NDNF, PSMD11, GINS2, EBP, SUV39H1, HSPH1, KAZN, ASF1B,
PCLAF, MELK, S100A8, ATAD2, SKP2, PBK, CCND3, SDC1, TMEM47, SLN, TUBA4A, CDC45, MCM6, PCNA, AQP3, PSMD14, PPIF, TUBB6, DHCR7, IMPA2, BRCA1, MCM10, ZWINT, SMC1A, ACOT7,
TCF4, LMNB1, SDC2, LTF, RRM1, CDK1, CCNA2, CDK2, CALR
